CPC002 HA1E 24H-siguazodan-10.0
Homo sapiens, Enrichr library LINCS L1000 Chem Pert

Set type: genes differentially expressed after treatment with a drug or compound
Resource: https://clue.io/

Up-regulated or higher (161):
ADAMTS8, ADCY9, ADRA1A, ALDH9A1, ALDOA, AMPH, APEH, ARHGEF12, ASB9, ATF1, ATP1B1, ATP5F1D, BRD3OS, BTF3P11, CCND2, CDC14B, CDC42EP1, CEP104, CEP76, CLEC1B, COCH, CPD, CTNNAL1, CXCR4, CXCR5,
CYP2E1, DNMT1, DYNC1LI2, DYRK4, EI24, ENPP1, ETF1, FBXO24, GLRX, H2BC8, HNRNPH3, HSPA13, HSPG2, HTR5A, HUNK, HUS1, ICAM2, ID4, IDUA, IFNAR1, IGF1R, IGFALS, IGHMBP2, IL12A, IMPG1,
INO80B, IPO7, IREB2, ITCH, ITGA10, ITGA2B, ITGB1BP1, ITGB5, ITGB6, ITPR1, KARS1, KAT7, KAZN, KCNF1, KCNQ1, KCNS1, KDM4A, KDM5B, KERA, KHDRBS3, KIF22, KRT5, L1CAM, LAMC3, LAMP2,
LIMCH1, LMX1B, LPCAT4, LRP3, LRTM1, MARS1, MAT2A, MAU2, MEAK7, MOG, MPP3, NFIB, NPEPL1, NPHS1, NPHS2, NPRL3, NQO2, NRG1, NTRK2, OGT, OR10J1, OSBPL7, P2RY13, PATJ, PAX4,
PCNA, PGAM1, PKLR, PLCE1, PLEKHA6, PLEKHH3, PLPBP, PNP, POU3F2, PPIC, PPP1R14B, PRC1, PRKCI, PRPF18, PRX, PRY, PSG3, PTMA, RASA1, RB1, RBM8A, REEP4, RFX1, RPA1, RPAIN,
RPL18, RREB1, SCAMP4, SEC63, SERPINA6, SERPINB13, SIGLEC8, SMC3, SNX11, SOS2, SPICE1, SPINK2, ST8SIA2, TAF9B, TAFAZZIN, TALDO1, TANC2, TANK, TAPBPL, TJAP1, TNFAIP8, TRAM2, TRAPPC6A, UBR7, WASHC3,
WSB1, ZNF10, ZNF33B, ZNF821, ZNF83, ZNF93, ZNRF4, ZRSR2, ZWINT, ZXDB, ZXDC

Down-regulated or lower (55):
- ADCY2 (adenylate cyclase 2)
- ADM (adrenomedullin)
- ARF1 (ARF GTPase 1)
- ARHGAP25 (Rho GTPase activating protein 25)
- ARTN (artemin)
- AURKA (aurora kinase A)
- B4GALT7 (beta-1,4-galactosyltransferase 7)
- BABAM2 (BRISC and BRCA1 A complex member 2)
- C1orf159 (chromosome 1 open reading frame 159)
- C6orf62 (chromosome 6 open reading frame 62)
- CAPRIN2 (caprin family member 2)
- CASP2 (caspase 2)
- CCDC33 (coiled-coil domain containing 33)
- CCL5 (C-C motif chemokine ligand 5)
- CD164 (CD164 molecule)
- CENPM (centromere protein M)
- CEP135 (centrosomal protein 135)
- CEP83 (centrosomal protein 83)
- CIB2 (calcium and integrin binding family member 2)
- CLDN7 (claudin 7)
- CPS1 (carbamoyl-phosphate synthase 1)
- CPS1-IT1 (CPS1 intronic transcript 1)
- CSTF1 (cleavage stimulation factor subunit 1)
- DENR (density regulated re-initiation and release factor)
- DEPDC1 (DEP domain containing 1)
- DEXI (Dexi homolog)
- DHRS2 (dehydrogenase/reductase 2)
- DKFZP547G183
- EHD1 (EH domain containing 1)
- EHMT1 (euchromatic histone lysine methyltransferase 1)
- ERG (ETS transcription factor ERG)
- ESRRA (estrogen related receptor alpha)
- FAM163A (family with sequence similarity 163 member A)
- GORASP2 (golgi reassembly stacking protein 2)
- GPR135 (G protein-coupled receptor 135)
- H3C11 (H3 clustered histone 11)
- HADHB (hydroxyacyl-CoA dehydrogenase trifunctional multienzyme complex subunit beta)
- HCG4 (HLA complex group 4)
- HDLBP (high density lipoprotein binding protein)
- HEG1 (heart development protein with EGF like domains 1)
- HSD17B12 (hydroxysteroid 17-beta dehydrogenase 12)
- HSP90AA1 (heat shock protein 90 alpha family class A member 1)
- ILK (integrin linked kinase)
- MAST2 (microtubule associated serine/threonine kinase 2)
- NMT1 (N-myristoyltransferase 1)
- NTRK2 (neurotrophic receptor tyrosine kinase 2)
- PRB1 (proline rich protein BstNI subfamily 1)
- PRKACA (protein kinase cAMP-activated catalytic subunit alpha)
- PUM2 (pumilio RNA binding family member 2)
- REX1BD (required for excision 1-B domain containing)
- RPP38 (ribonuclease P/MRP subunit p38)
- SPX (spexin hormone)
- ST3GAL5 (ST3 beta-galactoside alpha-2,3-sialyltransferase 5)
- TOR1A (torsin family 1 member A)
- UBE2J1 (ubiquitin conjugating enzyme E2 J1)
